Organism: Homo sapiens
Source: Harmonizome dataset Tahoe Therapeutics Tahoe 100M Perturbation Atlas
Set type: drug perturbation
Association: gene-drug perturbation associations by differential expression of gene following drug perturbation
Measurement: gene expression by RNA-seq

Increased expression (100):
- GAPDH (glyceraldehyde-3-phosphate dehydrogenase)
- NFAT5 (nuclear factor of activated T cells 5)
- IMMP2L (inner mitochondrial membrane peptidase subunit 2)
- CAPRIN2 (caprin family member 2)
- DST (dystonin)
- TP63 (tumor protein p63)
- SEMA3A (semaphorin 3A)
- FTL (ferritin light chain)
- ERRFI1 (ERBB receptor feedback inhibitor 1)
- HMGA1 (high mobility group AT-hook 1)
- GBE1 (1,4-alpha-glucan branching enzyme 1)
- PTP4A2 (protein tyrosine phosphatase 4A2)
- PSD3 (pleckstrin and Sec7 domain containing 3)
- ESYT2 (extended synaptotagmin 2)
- TXNIP (thioredoxin interacting protein)
- ZDHHC14 (zDHHC palmitoyltransferase 14)
- KMT2E (lysine methyltransferase 2E (inactive))
- PDE10A (phosphodiesterase 10A)
- PRELID2 (PRELI domain containing 2)
- EIF2AK2 (eukaryotic translation initiation factor 2 alpha kinase 2)
- CADM2 (cell adhesion molecule 2)
- SDK1 (sidekick cell adhesion molecule 1)
- BCAR3 (BCAR3 adaptor protein, NSP family member)
- MINDY2 (MINDY lysine 48 deubiquitinase 2)
- WWTR1 (WW domain containing transcription regulator 1)
- DNER (delta/notch like EGF repeat containing)
- RPS6 (ribosomal protein S6)
- VMP1 (vacuole membrane protein 1)
- LPP (LIM domain containing preferred translocation partner in lipoma)
- P4HB (prolyl 4-hydroxylase subunit beta)
- GNGT1 (G protein subunit gamma transducin 1)
- ANGPTL4 (angiopoietin like 4)
- SLC4A7 (solute carrier family 4 member 7)
- KTN1 (kinectin 1)
- FMNL2 (formin like 2)
- NDRG1 (N-myc downstream regulated 1)
- PTPN12 (protein tyrosine phosphatase non-receptor type 12)
- TRIM56 (tripartite motif containing 56)
- F2R (coagulation factor II thrombin receptor)
- HLA-B (major histocompatibility complex, class I, B)
- DPYD (dihydropyrimidine dehydrogenase)
- DPH6 (diphthamine biosynthesis 6)
- NFKBIA (NFKB inhibitor alpha)
- ANKIB1 (ankyrin repeat and IBR domain containing 1)
- PRKRIP1 (PRKR interacting protein 1)
- ENO1 (enolase 1)
- RPS27 (ribosomal protein S27)
- RAD51B (RAD51 paralog B)
- ZNF292 (zinc finger protein 292)
- RPS12 (ribosomal protein S12)
- BBX (BBX high mobility group box domain containing)
- AGTPBP1 (ATP/GTP binding carboxypeptidase 1)
- MEF2A (myocyte enhancer factor 2A)
- WSB1 (WD repeat and SOCS box containing 1)
- GYS1 (glycogen synthase 1)
- TSC22D1 (TSC22 domain family member 1)
- PHLDA1 (pleckstrin homology like domain family A member 1)
- MYCBP2 (MYC binding protein 2)
- SUMF1 (sulfatase modifying factor 1)
- ZBTB20 (zinc finger and BTB domain containing 20)
- PRKCE (protein kinase C epsilon)
- CSMD3 (CUB and Sushi multiple domains 3)
- IQCJ-SCHIP1 (IQCJ-SCHIP1 readthrough)
- ARFGEF3 (ARFGEF family member 3)
- VEGFA (vascular endothelial growth factor A)
- RIOK3 (RIO kinase 3)
- MT1E (metallothionein 1E)
- TTC3 (tetratricopeptide repeat domain 3)
- ERO1A (endoplasmic reticulum oxidoreductase 1 alpha)
- ZFP36L1 (ZFP36 like 1 zinc finger CCCH-type)
- FHIP1A (FHF complex subunit HOOK interacting protein 1A)
- RPL31 (ribosomal protein L31)
- RAB27B (RAB27B, member RAS oncogene family)
- IL1RAPL1 (interleukin 1 receptor accessory protein like 1)
- NPAS2 (neuronal PAS domain protein 2)
- MBD5 (methyl-CpG binding domain protein 5)
- EGFR (epidermal growth factor receptor)
- ANK2 (ankyrin 2)
- SLC25A37 (solute carrier family 25 member 37)
- PRKN (parkin RBR E3 ubiquitin protein ligase)
- ANTXR2 (ANTXR cell adhesion molecule 2)
- SEC24A (SEC24 homolog A, COPII component)
- PRKAG2 (protein kinase AMP-activated non-catalytic subunit gamma 2)
- P4HA1 (prolyl 4-hydroxylase subunit alpha 1)
- PLK2 (polo like kinase 2)
- JMJD1C (jumonji domain containing 1C)
- SOX9 (SRY-box transcription factor 9)
- KDM4C (lysine demethylase 4C)
- AREG (amphiregulin)
- RPL39 (ribosomal protein L39)
- S100A6 (S100 calcium binding protein A6)
- HERC4 (HECT and RLD domain containing E3 ubiquitin protein ligase 4)
- BNIP3L (BCL2 interacting protein 3 like)
- GPRC5A (G protein-coupled receptor class C group 5 member A)
- ARL4C (ARF like GTPase 4C)
- TAF15 (TATA-box binding protein associated factor 15)
- FTH1 (ferritin heavy chain 1)
- TBL1X (transducin beta like 1 X-linked)
- JAK1 (Janus kinase 1)
- GCLM (glutamate-cysteine ligase modifier subunit)

Decreased expression (100):
HSPA5 VIM TMSB10 HSP90B1 TMSB4X AHNAK SRGAP1 DLG1 CENPF PTMA TXNRD1 RAI1 HSP90AB1 NPM1 HNRNPA2B1 HSP90AA1 SLC38A2 PABPC1 ACTG1 CANX UAP1 DYNC1H1 EEF2 PRKDC TOP2A
RTN4 PHLDB2 SRGN ANLN ECT2 LOC112694756 ARL6IP1 MKI67 PGK1 SMC4 DDX5 RPS24 UACA APP CSDE1 RPL23 HNRNPH1 CALM2 KIF14 GCNT2 ANXA1 CMIP ZC3HAV1 CAPRIN1 RRM2
DIAPH3 TNPO1 KPNA4 HDLBP EIF3A HMGB2 ANKRD11 EZH2 UBR4 HJURP HNRNPU ADGRG6 RPLP0 TRIP12 SMURF2 TPT1 MYH9 ZNF217 GARS1 SFPQ SGO2 MAPK8 SYNCRIP SET MIS18BP1
ELOVL5 ZBTB38 CUL1 CEP170 DNAJC5 CKAP5 MACF1 FUS CKAP2 YBX1 MYL12A EIF4A1 ARHGAP29 TASOR2 PTPN11 CELF1 RLIM SLC16A3 HSPD1 ATP2A2 SLC25A5 MARCHF6 SLC16A1 MIB1 AP2B1

Set: Thymol_MIA PaCa-2
Thymol perturbation in MIA PaCa-2 cell line (Tahoe Therapeutics)
